Organism: Mus musculus
Source: Enrichr library HDSigDB Mouse 2021
Set type: gene signatures collected for Huntington's disease research
Resource: https://www.hdinhd.org/

Genes (855):
Tuba8, Gria3, Pmepa1, Hlf, Erbb2, Dcxr, Wfs1, C2cd4c, Spa17, Jph4, Tmprss6, Cat, Tmem114, Mlc1, Timp4, Rph3a, Tafa1, Bmp1, Rspo2, Obscn, Arhgap10, Oga, Lix1, Kcnip2, Dgat2l6,
Aga, Tcap, Kctd4, Cd302, Gpd1, Kif5c, Mdga1, Tmem25, Slc25a18, Tamalin, Unc13d, Ankrd13b, Kctd15, Cabp1, Enho, Brwd1, Fam107a, Nbl1, Nlk, Hjv, Amt, Fam174c, Snw1, Rhobtb2, Rgs10,
Col20a1, Prxl2a, Necab2, Cops7b, Ptgdr2, Pim1, Ttyh3, Ppp1r1a, Arhgef39, Batf3, Rgs7, Kcns2, Pip5k1b, Csdc2, Tnfrsf8, Fads2, Plekho1, Traip, Acrbp, Ednrb, Camkk1, Gnao1, Dhrs3, Abhd6, Sorbs2,
Rdh10, Dnai1, Slc4a4, Slc1a3, Rasa4, Mien1, Ddhd1, Clec18a, Cckbr, Gpr153, Btbd17, Tspyl5, Bpifb4, Cpne5, St3gal4, Lemd1, Hipk4, Megf11, Fkbp2, Dmpk, Pak6, Akap5, Cenpw, Zglp1, Fads1,
Sh3bp1, Ppp1r9b, Slc25a41, Myl4, Adcy2, Desi1, Polr2j, Fahd1, Kcnc1, Tyw5, Fam81a, Gfra2, Macir, Kcnh4, Clec11a, Myo1a, Hpcal1, Mtpn, Klhdc7a, Ywhah, Nutf2, Igsf11, Rapgefl1, Cst3, Epha10,
Lmo1, Cnga2, Entpd2, Hrh3, Mslnl, Ift56, Dio3, Ddn, Wfdc3, Kash5, Kcnk1, Hapln4, Gpr83, Npy, Ap1g2, Ankrd23, Tspan11, Hras, Mapk12, Brms1, Twf2, Smarcd3, Cpe, Ppp4r4, Tmem40,
Tppp, Nsdhl, Slc38a3, Tsnax, Luzp2, Egln1, Grm4, Gm2a, Tank, Cdkn1c, Nlrc3, Gfy, Agmat, Glt8d2, Sulf1, Pgbd5, Man1c1, Ptch2, Myh1, Mapk4, Acsl6, Qrfpr, Tril, Camk2a, Acsl3,
Tctn2, Rida, Ttll11, Sowaha, Chrdl1, Synpo, Fgf3, Otop2, Atp6v1c2, Trim8, Clu, Ttyh1, Cdh24, Ccn2, Tyro3, Dgkz, Ldhb, Baalc, Kcna1, Nrn1, Bap1, Plxnd1, Clk3, Hspa1a, Rreb1,
Kcnj9, Rasgrp2, Cdh4, Abhd3, Arhgap4, Them6, Srsf1, Mfap3l, Lamp5, Elovl1, Oaf, Dclk1, Gpr37l1, Fndc3b, Ssc5d, Mctp2, Ndrg2, Stard10, Rfc5, Calm3, Ccdc90b, Chst2, Vamp1, Habp4, Matn2,
Abr, Arpp19, Pkhd1l1, Pdp1, Bag1, Mmp15, Slc25a37, Slc15a2, Lingo1, Tlcd1, Slc28a1, Pde8b, Serf2, Ablim2, Cyb5b, Lrrc74b, Cfap57, Epop, Tmem132e, Odc1, Stxbp2, Nat8l, Golt1a, Evc2, Bckdhb,
Isca1, Plekhn1, Scrn3, Lynx1, Mertk, Zmynd8, Akt2, Kcnip3, Acsbg1, Gcnt4, Cd164l2, Thpo, Dusp18, Rasd2, Gga2, Med9, Ephx2, Rgs4, Chgb, Vat1l, Glul, Cyb5r4, Angptl2, Gldc, Rasgef1c,
Wipf3, Ttl, Htra1, Dok3, Smoc2, Rflnb, Prdx6, Msantd1, Syne4, Myom3, Ghr, Eipr1, Maf, Ccng1, Sebox, Erfe, Dgkb, Scn5a, Cd6, Fxyd5, Kctd17, Mgll, Baiap2, Rgs20, Evc,
Npl, Prss23, Sdf2l1, Itga11, Wnt10b, Cdk16, Pcsk2, Erc2, Pcsk9, Fdft1, Sema4a, Metrnl, Bfsp2, Smox, Slc39a2, Serpine2, Fjx1, Atp1b3, Med8, Aifm3, Rasgrf2, Apoe, Shisa4, Itprid1, Cx3cl1,
Cyp46a1, Slc30a3, Per3, Slc27a3, Mat2b, Chek1, Ppp3ca, Pip5kl1, Ryr1, Ldhd, Cxxc5, Tnfrsf4, Kif22, Plekho2, Ddit3, Niban3, Yipf1, Kcnc3, Mtss2, Prmt8, Daglb, Pla2g7, Inf2, Ubtf, Slc17a7,
Prkg2, Bok, Hpn, Ddit4l, Ppara, Adhfe1, Emc3, Kcnk13, Cntfr, C4b, Slco1c1, Yap1, Rasl10b, Mfge8, Stard3, Ak5, Nlrp6, Myh7, Serpinh1, Dusp14, Fgf9, Slc4a11, Thsd7b, Cavin3, Baz1a,
Tbc1d2, Adam8, Rgl1, Mmp17, Gucy1a1, Ncs1, Ppp6r1, Scg3, Arhgef15, Dkkl1, Stard8, Mybpc3, Atg12, Ctsd, Trpc6, Chst11, Camk2n1, Cacng3, Pitpnc1, Kcnv1, Rtn4rl1, Cartpt, Igsf9, Kcnj16, Asah1,
Nefm, Dusp7, Brk1, Tspan2, Slc23a3, Asrgl1, Ube2g2, Tmem91, Calm1, Efhd1, Coa8, Adam23, Stk32c, Fut8, Ift20, Schip1, Higd1a, Fgfr3, Tmem97, Cxcl14, Mmd2, Plpp6, Cinp, Kcnj5, Ramp1,
Cfap300, Aldh3b2, Ttpa, Kcnq1ot1, Rpa3, Tcf7, Lxn, Dlgap1, Pnrc2, Rilpl1, Acss2, Ttc4, Snap25, Metrn, Lrtm2, Prkcb, Mst1, Syt12, Tesc, Kif23, Ube2ql1, Fxyd1, Mei1, Lin7b, Tbc1d22a,
Ttc14, Itpkb, Ccdc190, Sema5b, Limd2, Cplx3, Kctd1, Nupr1, Sertm1, Lratd1, Pkp1, Pkig, Gdpd5, Ppp1r36, Tm6sf2, Dlg4, Apoo, Glud1, Selenow, Ntrk3, Ppp1r37, Xk, Atpsckmt, Vsig2, Dmtf1,
Vwa1, Tll2, Sirpa, Phtf2, Sdf4, Chst1, Rgs12, Phlda3, Ccdc171, Mxra7, Fam184b, Atad2, Ngef, Arpp21, Nptx2, Kcnk4, Tmeff2, Plcb1, Chn1, Sh2d5, Fut9, Ptpn5, Pin1rt1, Slc39a10, Prkca,
Rasgef1b, Itpka, Dazap2, Clcn1, Camkv, Hey1, Acaa2, Efhd2, Hrk, Sort1, Necab3, Kiss1, Tbce, Apln, Pfkl, Wnk4, Susd2, Herc6, Il10rb, Adarb1, Tst, Lcat, Chrm3, Elovl7, Eps8,
Nudt3, Ntng2, Dcdc2b, Tspan33, Nnat, Sst, Nell1, Tspan7, Tspan5, Agpat5, Ttc9b, Slc16a4, Tmem14a, Septin7, Aldh1l1, Gja1, Cfap69, Enc1, Ptn, Diras2, Olfm1, Vsnl1, Isyna1, Gstm2, Rnf115,
Chga, Rbp4, Trim54, Ppm1h, Arr3, Rasd1, Tspan12, Mt3, Nrxn3, Acvr1c, Catip, Afap1l1, Rasgrp1, S100a1, Scn1b, Smpdl3a, Sema3f, Lpl, Pid1, Rasl10a, Mettl17, Pdap1, Spcs3, Rpl23a, Nrn1l,
Wnt7b, Kif17, Fermt2, Rbfox1, Dpy19l1, Ints7, Vhl, Myh6, Cplx2, Fam13c, Itga10, Camkk2, Cpne9, Lbhd2, Pla2g4b, Scube1, Gabrd, Lgi4, Ttc7b, Dnai4, Atp1b2, Sparcl1, Tmem210, S1pr1, Nptn,
Gal3st3, Dab1, Drc11l, Sbno1, Sla2, Prcd, Neu2, Haus3, Ly6d, Grin2c, Arhgef25, Bnip5, Lingo3, Zfpm1, Sfxn5, Aspg, Insl5, Pak1, Hopx, Gsta13, Tubb2b, Poln, Etnk2, Jdp2, Thrsp,
Eva1a, Pradc1, Otof, Myh2, Ak2, Ppp3r1, Slc7a4, Htt, Cap2, Oprk1, Sorcs3, Adamts13, Drc3, Thap1, Ttll3, Saraf, Sfn, Atp2b2, Sh3bgr, Slc6a11, Gabbr1, Actr1b, Grm3, Frzb, Zbtb7c,
Ankrd35, Kcnj10, Lipg, Agt, Dusp13, Ctxn1, Ell3, Terf1, Alox12b, Fpgt, Tmem47, Mrps14, Itpa, Aldoc, Cd4, Pkd2l1, Cmbl, Rgs8, Trim37, Il33, Gnal, Phtf1, Fam163a, Mdfic2, Ap3s1,
Igsf9b, Rbpj, Penk, Tmem176a, Crip2, Tmem141, Gpcpd1, Ankrd63, Allc, Stk26, Npy5r, Sfrp5, Ahcyl1, Golm1, Tmem14c, Lrrc32, Ddah1, Aldh1l2, Rbfox3, Synpr, Asprv1, Piwil2, Adamtsl2, Crot, St6galnac4,
Zbtb1, Ndp, Scn4b, Ncan, Pmp22, Hace1, Col17a1, Cables2, Septin5, Rps6ka2, Cbr3, Rpl27a, Slc1a2, Wwc1, Slc16a6, Tpm1, Cmc2, Tmem234, Fancd2, Tnnc1, Sipa1l1, Ntsr2, Trim9, Acat2, Inhba,
Pdia5, Rin1, H2az2, Rragd, Map6d1, Ccdc27, Plk5, Dhcr7, Vip, Prkar1b, Fth1, Prrt2, Qdpr, Dlec1, Fam43a, Msmo1, Pop5, Mas1, Hapln1, Dcbld2, Wsb2, Lin37, Itga9, Pld3, Nxn,
Plpp3, Mcts1, Adam33, Dnajc10, Vdr, Slc35c1, Cdh22, Acss1, Smpd4, Sytl1, Espnl, Prxl2b, Dmp1, Plekhg4, Cables1, Mal, Hspa1b, Rd3, Fbxw7, Large1, Trip10, Myod1, Josd1, Ndrg3, Kalrn,
Gsg1l, Chrna10, Tmc4, Ptdss2, Epor, Slc39a12, Tlcd4, E2f5, Stac2, Ppp1r1b, Smim10l1, Ppme1, Bcan, Odad3, Farp1, Paqr7, Stac3, Jsrp1, Ipcef1, Mapk6, Btbd10, Cdk5r1, Cracdl, Camk2b, Nrsn1,
R3hdm1, Phkg1, Ccdc3, Avp, Gpx6, Extl1, Sec61a1, Dpp10, Tmem231, Moxd1, Rbp1, Slc25a34, Sema7a, Cpne2, Ciao3, Dbx2, Myorg, Lrig1, Slc9a5, Igfn1, Glipr2, Pgam2, Ooep, Myh4, Gpm6b,
Ephx1, Spag5, Pttg1ip, Sec14l2, Pycard, Slc30a2, Crhbp, Aldh7a1, Pank1, Raly, Pcp4l1, Dcdc2c, Sec14l1, Cfap206, Rab40b, Rpp14, Itih3, Sardh, Atp1a2, Hddc3, Prkce, Pla2g5, Cep83, Plekha2, Slc7a10,
Ap1s1, Fgfrl1, Acta1, Coq8b, Napa

Gene set: Genes Down-Regulated In CAG Length-Dependent Genes In 10 Mon Mouse Cortex PMID26900923
Study: PMID:26900923
